# Bet Releases Mediator Cis GSE74650 1

Organism: Mus musculus
Source: Enrichr library RNAseq Automatic GEO Signatures Mouse
Set type: genes differentially expressed between conditions of a GEO RNA-seq study

Up-regulated or higher (250):
Kat2a, Bcap29, Abcb10, Akap1, Shmt1, Rcn1, Hgh1, Cpox, Rpl13, Svip, Pdcd4, Slc19a1, Rpusd2, Coq2, Timcc, Dctd, Ece2, Fndc10, Fam185a, Mcrip2, Limd1, Mpo, Oat, Ifrd2, Txnrd3,
Eef2k, Rnf26, Bhlhb9, Pdia5, Rplp1, Zfp783, Telo2, Eri3, Mnd1, Dnaja3, Hspe1, Rpl12, Qtrt2, Rnf187, Bend3, Taf4b, Utp20, Nucks1, Tor1aip2, Asrgl1, Rsad1, Polr1a, Nudc, Dtd1, L2hgdh,
Fam216a, Gfi1, Rpp14, Kif17, Rhbdd3, Prtn3, Nmnat3, Ptpru, Nfix, Dkc1, Ydjc, Twnk, Msh2, Cfap298, P3h1, Mogs, Rpl10a, Ryk, Cdt1, Thap12, Gal3st1, Atr, Shmt2, Vars1, Wdr12,
Prodh, Ubqln4, Fbl, Prmt7, Fkbp4, Gm9369, Zfp146, Gid4, Thada, St6galnac4, Psmg2, Man1a, Gm29668, Poglut2, Them6, G6pc3, Ada, Zfp35, Gtf2i, Plac8, Pold2, Nsun5, Lsm11, Gm5940, Tcof1,
Yars2, Tmem214, Xxylt1, Ppan, Wdr46, Tysnd1, Erg, Gm16409, Las1l, Nop10, Slc25a23, Rcc1, Elp3, Mri1, Zbtb12, Macroh2a1, Tsen2, L3mbtl2, Abhd11, Bcl7a, Trap1, C1qbp, Sdf2l1, Rrs1, Urb2,
Nup210, Ass1, Cluh, Rnf43, Ppm1f, Robo1, Tfpi, Gtf2h1, Pabpc4, Trmt61a, Tmem147, Fkbp11, Larp1, Zfas1, Pabpc1, Tsr2, Poldip2, Mars2, Ccdc86, Ddias, Urb1, Polr1b, Srm, Gar1, Gtpbp10,
Fgl2, Kcnc3, Stc2, Hyou1, Ccdc116, Cmss1, Adarb2, Uck2, Rrp1b, Tma16, Macrod1, Tfap4, Cd59b, Prpf19, Ddx51, Pus7, Atp8b4, Rpl14, Rangrf, Npepl1, Znhit6, Fpgs, Dipk1b, Atp23, Klhl21,
Cpsf1, Ruvbl2, Nt5c3b, Nopchap1, Gne, Gm3375, Gtse1, Dhodh, Nudt19, Cables1, Rcc2, Tomm5, Kdsr, Trub1, R3hcc1, Mmachc, Tacc2, Slc16a1, Dnmt3b, Gclc, Ears2, Elane, Noa1, Mrpl36, Lrpprc,
Focad, Gm10154, Gemin5, Lpo, Coasy, Naf1, Ppargc1b, Abhd14a, Mrto4, Rpl13a, Slc19a2, Etfb, Set, Zfp692, Top1mt, Mettl13, Adgrg3, Myc, Suclg2, Prmt3, Pcca, Chchd10, Ppif, Zfp507, Adi1,
Zbtb16, Bzw2, Atad3a, Nus1, Hadh, Mettl1, Gm9821, Gstm1, Wdr77, Cmah, Sdad1, Slc6a9, Dus4l, Gart, Mbd3, Spout1, Npm3, Bnip3l-ps, Cdca7, Impdh2, Mdn1, Abcb6, Ccdc7b, Retsat, Phgdh

Down-regulated or lower (250):
Wbp2, Lasp1, Lats2, Gvin2, Smim3, Plek, Hcls1, Nckap1l, Fyb1, Pde8a, Mctp1, Hopx, Castor2, Ncoa3, Ipcef1, L1cam, Padi2, Sema4d, Alox5ap, Rap2a, Pi16, Tmem71, Ttll3, Meis1, Cnn2,
Tyrobp, Hck, Ckap4, Myo1c, St3gal5, Atp7a, Slfn8, Dse, Tpm4, Tln2, Gpr84, Gas7, Ube2h, Cotl1, Zfand6, Gramd1b, Ier5, Txndc16, Gabarap, Pstpip2, Prr13, Ctsd, Stat4, Gm10521, Adgre1,
Cd300lb, Mcemp1, Vsir, Aplp2, Tmem38a, Nebl, Pilra, Mknk1, Gapt, Nlrc3, Iqgap1, Hacd4, Rnf13, Prdx5, Ncf1, Tlr2, Pilrb2, Sh3glb1, Zswim6, Slc11a1, Rap1gap2, Coro1a, Icosl, Cast, Snx20,
Tnfsf14, Pilrb1, Tep1, Cd33, Tmem106a, Glul, Pde1b, P2rx1, Zbtb4, G6pdx, Abhd5, Myl6, Anxa2, Ccr1, Cd52, Ctsa, Tlr13, Trp53inp2, Ripor2, Cd180, Tlr1, Zfp658, Wfdc17, Blvra, H2-Ob,
Gns, Ndrg1, Irf5, Cap1, Brox, Gbp9, Epsti1, Fcgr4, Arhgap25, Nagk, Dgka, Lpxn, Trem1, Anxa5, Cpeb2, Hgf, Il18rap, Gvin-ps4, Myadm, Ifi27, Lyn, Fnip1, Lilra6, Spata6, Cdc42se1,
Sec11c, Skap2, Cfp, Ift80, Flot1, Svil, Nfil3, Hal, Ppt1, St6gal1, Themis2, Fcer1g, Smox, Lgals3, Itpr3, Entpd1, Itgam, Arhgap18, Tfeb, Ccl6, Gdi1, Tecpr1, Degs1, Clec5a, H2-T23,
Sirpa, Ppp1r18, Ctsl, Flna, Ctsc, Mindy1, Gsn, Ptprc, Cd84, Plekhb2, Lsp1, Kif3b, Pirb, Map4k4, Sat1, Zyx, Cln3, B2m, Gm3650, Anxa7, Tmc8, Septin5, Grap, Neurl3, Ptk2b,
Anxa4, Carhsp1, Hpse, Secisbp2l, Lrrfip1, Rap1b, Map4, Rusc2, Sqor, Klhl41, AIM1, Il1rn, Plscr1, Slc12a6, Apobr, Slc18a1, Cd300c2, Milr1, Diaph1, Alox5, Mfhas1, Rasgrp4, Tnfaip3, Dop1b, Bst1,
Ube2r2, Fgd3, Arhgef11, Ptafr, Tifa, Clip2, Mndal, Ctsb, Lilrb4a, Rgs3, Arhgef10l, Cx3cr1, Tpd52, Slc35d2, Plcl2, Uba7, Rras, Nbeal2, Fcho2, Atp1a3, Stn1, Pik3ap1, Parp3, Parp14, Stat2,
Irf9, Sike1, Ap5s1, Rtn4, Lpp, Osbpl9, Tnfaip8l2, Crybg3, Fmnl1, Rnf11, Cdkn2d, Atosb, Bhlhe40, Clec4e, Pitpna, Cd53, Mob3a, Mmp9, Tmem154, Dock6, Csf2rb2, Gsap, Cd300lf, Sppl2a, Evi2a

Study: GSE74650
